CPC015 HEPG2 6H-perphenazine-10.0
Homo sapiens, Enrichr library LINCS L1000 Chem Pert

Set type: genes differentially expressed after treatment with a drug or compound
Resource: https://clue.io/

Up-regulated or higher (70):
- HS2ST1 (heparan sulfate 2-O-sulfotransferase 1)
- TNFRSF25 (TNF receptor superfamily member 25)
- DCTN5 (dynactin subunit 5)
- ASS1 (argininosuccinate synthase 1)
- EIF3A (eukaryotic translation initiation factor 3 subunit A)
- CIAPIN1 (cytokine induced apoptosis inhibitor 1)
- ATXN7L1 (ataxin 7 like 1)
- EP400 (E1A binding protein p400)
- ABCA5 (ATP binding cassette subfamily A member 5)
- ELK4 (ETS transcription factor ELK4)
- MAPKBP1 (mitogen-activated protein kinase binding protein 1)
- ADH5 (alcohol dehydrogenase 5 (class III), chi polypeptide)
- PCM1 (pericentriolar material 1)
- MAP7D1 (MAP7 domain containing 1)
- CLTA (clathrin light chain A)
- DNMT3L (DNA methyltransferase 3 like)
- ZNHIT1 (zinc finger HIT-type containing 1)
- CACYBP (calcyclin binding protein)
- CD40 (CD40 molecule)
- CBLL1 (Cbl proto-oncogene like 1)
- YIF1B (Yip1 interacting factor homolog B, membrane trafficking protein)
- CBFA2T2 (CBFA2/RUNX1 partner transcriptional co-repressor 2)
- ABCA6 (ATP binding cassette subfamily A member 6)
- ZNF862 (zinc finger protein 862)
- ADRB3 (adrenoceptor beta 3)
- AFF3 (ALF transcription elongation factor 3)
- DSG2 (desmoglein 2)
- ARFGEF1 (ARF guanine nucleotide exchange factor 1)
- MBNL1 (muscleblind like splicing regulator 1)
- ITGA8 (integrin subunit alpha 8)
- GBE1 (1,4-alpha-glucan branching enzyme 1)
- GNB5 (G protein subunit beta 5)
- CLPX (caseinolytic mitochondrial matrix peptidase chaperone subunit X)
- CD164 (CD164 molecule)
- ADAM28 (ADAM metallopeptidase domain 28)
- PTPN6 (protein tyrosine phosphatase non-receptor type 6)
- CES2 (carboxylesterase 2)
- PSME3IP1 (proteasome activator subunit 3 interacting protein 1)
- BMP7 (bone morphogenetic protein 7)
- APOC4 (apolipoprotein C4)
- CUL9 (cullin 9)
- ASH1L (ASH1 like histone lysine methyltransferase)
- CCNA2 (cyclin A2)
- SOS2 (SOS Ras/Rho guanine nucleotide exchange factor 2)
- ERG28 (ergosterol biosynthesis 28 homolog)
- ATP6V0E1 (ATPase H+ transporting V0 subunit e1)
- BRCA2 (BRCA2 DNA repair associated)
- CHRDL1 (chordin like 1)
- ARID1A (AT-rich interaction domain 1A)
- ASB8 (ankyrin repeat and SOCS box containing 8)
- BATF (basic leucine zipper ATF-like transcription factor)
- AP3S2 (adaptor related protein complex 3 subunit sigma 2)
- DNAJC9 (DnaJ heat shock protein family (Hsp40) member C9)
- DSP (desmoplakin)
- ALMS1 (ALMS1 centrosome and basal body associated protein)
- DRD1 (dopamine receptor D1)
- SLC25A4 (solute carrier family 25 member 4)
- ATP6V0A1 (ATPase H+ transporting V0 subunit a1)
- IDH2 (isocitrate dehydrogenase (NADP(+)) 2)
- ARPP19 (cAMP regulated phosphoprotein 19)
- FOXD2 (forkhead box D2)
- DTL (denticleless E3 ubiquitin protein ligase adapter)
- TMEM259 (transmembrane protein 259)
- GHR (growth hormone receptor)
- CCL8 (C-C motif chemokine ligand 8)
- CIB2 (calcium and integrin binding family member 2)
- ATRX (ATRX chromatin remodeler)
- DNAH3 (dynein axonemal heavy chain 3)
- LOXL1 (lysyl oxidase like 1)
- ZPBP (zona pellucida binding protein)

Down-regulated or lower (60):
- AASS (aminoadipate-semialdehyde synthase)
- ABCG1 (ATP binding cassette subfamily G member 1)
- ACTB (actin beta)
- ACTG1 (actin gamma 1)
- ALPK1 (alpha kinase 1)
- ANXA11 (annexin A11)
- APMAP (adipocyte plasma membrane associated protein)
- AQP1 (aquaporin 1 (Colton blood group))
- ASPH (aspartate beta-hydroxylase)
- ATP5MJ (ATP synthase membrane subunit j)
- BAG3 (BAG cochaperone 3)
- BBS4 (Bardet-Biedl syndrome 4)
- CAPG (capping actin protein, gelsolin like)
- CARMIL1 (capping protein regulator and myosin 1 linker 1)
- CD53 (CD53 molecule)
- CD55 (CD55 molecule (Cromer blood group))
- CDK7 (cyclin dependent kinase 7)
- CEP85 (centrosomal protein 85)
- CHD8 (chromodomain helicase DNA binding protein 8)
- CTBP2 (C-terminal binding protein 2)
- DDR2 (discoidin domain receptor tyrosine kinase 2)
- DFFB (DNA fragmentation factor subunit beta)
- DTNA (dystrobrevin alpha)
- EED (embryonic ectoderm development)
- ENDOU (endonuclease, poly(U) specific)
- HADHA (hydroxyacyl-CoA dehydrogenase trifunctional multienzyme complex subunit alpha)
- HAVCR1 (hepatitis A virus cellular receptor 1)
- IDH3A (isocitrate dehydrogenase (NAD(+)) 3 catalytic subunit alpha)
- IDH3B (isocitrate dehydrogenase (NAD(+)) 3 non-catalytic subunit beta)
- IGFBP6 (insulin like growth factor binding protein 6)
- IL16 (interleukin 16)
- KCNJ12 (potassium inwardly rectifying channel subfamily J member 12)
- KCTD5 (potassium channel tetramerization domain containing 5)
- KERA (keratocan)
- KIAA0509
- LPGAT1 (lysophosphatidylglycerol acyltransferase 1)
- MAGOHB (mago homolog B, exon junction complex subunit)
- MAPK13 (mitogen-activated protein kinase 13)
- MBD3 (methyl-CpG binding domain protein 3)
- MTCL1 (microtubule crosslinking factor 1)
- MYO1F (myosin IF)
- NPAS2 (neuronal PAS domain protein 2)
- NPAT (nuclear protein, coactivator of histone transcription)
- NRXN2 (neurexin 2)
- P2RY14 (purinergic receptor P2Y14)
- P2RY2 (purinergic receptor P2Y2)
- POU4F2 (POU class 4 homeobox 2)
- PSME4 (proteasome activator subunit 4)
- PTPRC (protein tyrosine phosphatase receptor type C)
- PTPRK (protein tyrosine phosphatase receptor type K)
- RBCK1 (RANBP2-type and C3HC4-type zinc finger containing 1)
- SKIC2 (SKI2 subunit of superkiller complex)
- SLC35F2 (solute carrier family 35 member F2)
- SLC5A6 (solute carrier family 5 member 6)
- ST7 (suppression of tumorigenicity 7)
- TAF6 (TATA-box binding protein associated factor 6)
- TCERG1 (transcription elongation regulator 1)
- TEAD3 (TEA domain transcription factor 3)
- TMEM109 (transmembrane protein 109)
- TMEM230 (transmembrane protein 230)
